Organism: Homo sapiens
Source: Enrichr library LINCS L1000 Chem Pert
Set type: genes differentially expressed after treatment with a drug or compound
Resource: https://clue.io/

Up-regulated or higher (55):
- ABCC3 (ATP binding cassette subfamily C member 3)
- ABHD2 (abhydrolase domain containing 2, acylglycerol lipase)
- ADCY1 (adenylate cyclase 1)
- AK2 (adenylate kinase 2)
- AKAP13 (A-kinase anchoring protein 13)
- ALDH6A1 (aldehyde dehydrogenase 6 family member A1)
- APEH (acylaminoacyl-peptide hydrolase)
- ARHGAP25 (Rho GTPase activating protein 25)
- ARHGAP35 (Rho GTPase activating protein 35)
- ASMTL-AS1 (ASMTL antisense RNA 1)
- ASPH (aspartate beta-hydroxylase)
- ATF4 (activating transcription factor 4)
- AURKA (aurora kinase A)
- BABAM2 (BRISC and BRCA1 A complex member 2)
- BBS7 (Bardet-Biedl syndrome 7)
- BLNK (B cell linker)
- BLOC1S1 (biogenesis of lysosomal organelles complex 1 subunit 1)
- C5 (complement C5)
- CCDC33 (coiled-coil domain containing 33)
- CCDC40 (coiled-coil domain 40 molecular ruler complex subunit)
- CD55 (CD55 molecule (Cromer blood group))
- CDK10 (cyclin dependent kinase 10)
- CELSR3 (cadherin EGF LAG seven-pass G-type receptor 3)
- CEP57 (centrosomal protein 57)
- CGREF1 (cell growth regulator with EF-hand domain 1)
- CLN5 (CLN5 lysosomal BMP synthase)
- CPS1 (carbamoyl-phosphate synthase 1)
- DCP1A (decapping mRNA 1A)
- DLEC1 (DLEC1 cilia and flagella associated protein)
- DNAH3 (dynein axonemal heavy chain 3)
- DNTTIP2 (deoxynucleotidyltransferase terminal interacting protein 2)
- ECEL1 (endothelin converting enzyme like 1)
- EHD1 (EH domain containing 1)
- EN1 (engrailed homeobox 1)
- FOXG1 (forkhead box G1)
- GDI2 (GDP dissociation inhibitor 2)
- H4C4 (H4 clustered histone 4)
- HEMK1 (HemK methyltransferase 1, mitochondrial release factors N(5)-glutamine)
- HESX1 (HESX homeobox 1)
- IFT81 (intraflagellar transport 81)
- KCNN4 (potassium calcium-activated channel subfamily N member 4)
- KCNQ3 (potassium voltage-gated channel subfamily Q member 3)
- LST1 (leukocyte specific transcript 1)
- MAP2K2 (mitogen-activated protein kinase kinase 2)
- MTMR7 (myotubularin related protein 7)
- NCR3 (natural cytotoxicity triggering receptor 3)
- NXT1 (nuclear transport factor 2 like export factor 1)
- OPLAH (5-oxoprolinase, ATP-hydrolysing)
- PAPPA2 (pappalysin 2)
- PLEKHH3 (pleckstrin homology, MyTH4 and FERM domain containing H3)
- RC3H2 (ring finger and CCCH-type domains 2)
- RRN3 (RNA polymerase I transcription factor RRN3)
- TMEM267 (transmembrane protein 267)
- TNFAIP8 (TNF alpha induced protein 8)
- UTP25 (UTP25 small subunit processome component)

Down-regulated or lower (47):
- OAS1 (2'-5'-oligoadenylate synthetase 1)
- YME1L1 (YME1 like 1 ATPase)
- KCNK5 (potassium two pore domain channel subfamily K member 5)
- TBC1D13 (TBC1 domain family member 13)
- LMX1B (LIM homeobox transcription factor 1 beta)
- ID3 (inhibitor of DNA binding 3)
- CXCR4 (C-X-C motif chemokine receptor 4)
- ITGB1BP1 (integrin subunit beta 1 binding protein 1)
- TCF12 (transcription factor 12)
- ABCC5 (ATP binding cassette subfamily C member 5)
- IGHM (immunoglobulin heavy constant mu)
- IFNA14 (interferon alpha 14)
- IMPDH1 (inosine monophosphate dehydrogenase 1)
- SOS2 (SOS Ras/Rho guanine nucleotide exchange factor 2)
- FAM149B1 (family with sequence similarity 149 member B1)
- ATP1B1 (ATPase Na+/K+ transporting subunit beta 1)
- HACL2 (2-hydroxyacyl-CoA lyase 2)
- MPP3 (MAGUK p55 scaffold protein 3)
- ITGA4 (integrin subunit alpha 4)
- ST8SIA3 (ST8 alpha-N-acetyl-neuraminide alpha-2,8-sialyltransferase 3)
- DKC1 (dyskerin pseudouridine synthase 1)
- KLHL20 (kelch like family member 20)
- MAP7 (microtubule associated protein 7)
- CLDN18 (claudin 18)
- ENDOU (endonuclease, poly(U) specific)
- KDM4A (lysine demethylase 4A)
- COPS8 (COP9 signalosome subunit 8)
- CDK7 (cyclin dependent kinase 7)
- APOOL (apolipoprotein O like)
- KLK13 (kallikrein related peptidase 13)
- IL22RA1 (interleukin 22 receptor subunit alpha 1)
- PRLH (prolactin releasing hormone)
- CDC40 (cell division cycle 40)
- BICD2 (BICD cargo adaptor 2)
- RADX (RPA1 related single stranded DNA binding protein, X-linked)
- COPS7B (COP9 signalosome subunit 7B)
- GABPB1 (GA binding protein transcription factor subunit beta 1)
- PPFIBP2 (PPFIB scaffold protein 2)
- IFT122 (intraflagellar transport 122)
- ITGB5 (integrin subunit beta 5)
- PPIA (peptidylprolyl isomerase A)
- NPR1 (natriuretic peptide receptor 1)
- MOCS2 (molybdenum cofactor synthesis 2)
- EI24 (EI24 autophagy associated transmembrane protein)
- NPRL3 (NPR3 like, GATOR1 complex subunit)
- CAD (carbamoyl-phosphate synthetase 2, aspartate transcarbamylase, and dihydroorotase)
- HMOX1 (heme oxygenase 1)

Gene list: CPC002 VCAP 24H-mefenamic acid-10.0
